Gene set: CRCGN015_HEPG2_48H:J11
Species: Homo sapiens
Database: Harmonizome dataset Carcinogenome Chemical Perturbation Carcinogenicity Signatures
Description: tretinoin 33.43 um perturbation at 48 h in HEPG2 (Carcinogenome)
Set type: small molecule perturbation
Association: gene-small molecule perturbation associations by differential expression of gene following small molecule perturbation
Measurement: gene expression by L1000 assay

Increased expression (22):
HOXA5, SSBP2, HLA-DRA, KLHDC2, PDLIM1, TSKU, SNAP25, HOXA4, HERC6, C5, SYNE2, USP18, PMM2, GFOD1, OAS3, IFI44L, APOE, OCRL, HOXA7, HLA-DRB1, CASP3, AMPH

Decreased expression (12):
DUSP6, IER3, MAFF, HMGA2, MT1X, TM9SF3, DCK, FAT1, RNF43, TNFRSF21, NGRN, CST1
